Organism: Homo sapiens
Source: Harmonizome dataset Carcinogenome Chemical Perturbation Carcinogenicity Signatures
Set type: small molecule perturbation
Association: gene-small molecule perturbation associations by differential expression of gene following small molecule perturbation
Measurement: gene expression by L1000 assay

Increased expression (28):
- LCN2 (lipocalin 2)
- CEBPD (CCAAT enhancer binding protein delta)
- LAGE3 (L antigen family member 3)
- MSRA (methionine sulfoxide reductase A)
- CARMIL1 (capping protein regulator and myosin 1 linker 1)
- EAPP (E2F associated phosphoprotein)
- LPAR2 (lysophosphatidic acid receptor 2)
- ATP11B (ATPase phospholipid transporting 11B (putative))
- STK10 (serine/threonine kinase 10)
- INPP4B (inositol polyphosphate-4-phosphatase type II B)
- CCL2 (C-C motif chemokine ligand 2)
- PRKCH (protein kinase C eta)
- LOC122526780 (uncharacterized LOC122526780)
- MCM3 (minichromosome maintenance complex component 3)
- STXBP2 (syntaxin binding protein 2)
- MAP7 (microtubule associated protein 7)
- DYRK3 (dual specificity tyrosine phosphorylation regulated kinase 3)
- CDK19 (cyclin dependent kinase 19)
- FZD7 (frizzled class receptor 7)
- GPER1 (G protein-coupled estrogen receptor 1)
- CEBPZ (CCAAT enhancer binding protein zeta)
- CHEK2 (checkpoint kinase 2)
- TBP (TATA-box binding protein)
- NOSIP (nitric oxide synthase interacting protein)
- TIAM1 (TIAM Rac1 associated GEF 1)
- ANO1 (anoctamin 1)
- WDR7 (WD repeat domain 7)
- MKNK1 (MAPK interacting serine/threonine kinase 1)

Decreased expression (21):
HERPUD1 IARS2 ADI1 SLC7A5 PLEKHJ1 TSPAN4 TARBP1 TRIB3 LDHD CCNB1 CCNB2 MAPK13 SLC35F2 OXA1L FGFR4 MAP4K4 WASHC4 EIF5 GET1 EGF SOAT2

Gene set: CRCGN009_HEPG2_24H:N10
o-nitrotoluene 5.05 um perturbation at 24 h in HEPG2 (Carcinogenome)
